Organism: Homo sapiens
Source: Enrichr library LINCS L1000 Chem Pert
Set type: genes differentially expressed after treatment with a drug or compound
Resource: https://clue.io/

Up-regulated or higher (64):
NR3C1, CD164, AFF1, CCND2, ZNF512B, PPP1R9A, APMAP, MAP4K5, HTR5A, PTMA, PTPN18, COCH, EN2, KNG1, ACOX1, AKAP13, CMAS, KCNK15, RETSAT, CEP135, MAGI1, PRCP, NRF1, INF2, PMS2P3,
IGFBP6, IMPG1, DGCR6L, BBIP1, TMEM230, NR3C2, PRL, CCHCR1, ENPP1, TBC1D1, CCDC59, GRM5, IGF2R, GABRP, TGFB2, FGFR3, RTN3, TAOK2, PARM1, TAF1D, ATP6V0A1, ZNF83, BAHCC1, IL22RA1, HNRNPA3,
LDB3, GYG2, TGM2, CYP2R1, NPY, HLA-DRA, ZNF862, CDC14B, C11orf71, NPR2, RPAP1, NOX4, BIN3, CDK10

Down-regulated or lower (67):
- ABLIM1 (actin binding LIM protein 1)
- ACO1 (aconitase 1)
- ANXA11 (annexin A11)
- APEH (acylaminoacyl-peptide hydrolase)
- AQP4 (aquaporin 4)
- ARHGAP25 (Rho GTPase activating protein 25)
- ATP8B4 (ATPase phospholipid transporting 8B4 (putative))
- ATXN7L1 (ataxin 7 like 1)
- BCAT2 (branched chain amino acid transaminase 2)
- BNC2 (basonuclin zinc finger protein 2)
- BTG3 (BTG anti-proliferation factor 3)
- CACNB1 (calcium voltage-gated channel auxiliary subunit beta 1)
- CALML5 (calmodulin like 5)
- CASKIN2 (CASK interacting protein 2)
- CASP3 (caspase 3)
- CBR3 (carbonyl reductase 3)
- CDH1 (cadherin 1)
- CHI3L1 (chitinase 3 like 1)
- CHIC2 (cysteine rich hydrophobic domain 2)
- CLPTM1 (CLPTM1 regulator of GABA type A receptor forward trafficking)
- CNIH1 (cornichon family member 1)
- COPS8 (COP9 signalosome subunit 8)
- CRB1 (crumbs cell polarity complex component 1)
- CRTAP (cartilage associated protein)
- CTSD (cathepsin D)
- CYLD (CYLD lysine 63 deubiquitinase)
- CYP27B1 (cytochrome P450 family 27 subfamily B member 1)
- DAG1 (dystroglycan 1)
- DAXX (death domain associated protein)
- DEPDC5 (DEP domain containing 5, GATOR1 subcomplex subunit)
- DKK3 (dickkopf Wnt signaling pathway inhibitor 3)
- DNAJA3 (DnaJ heat shock protein family (Hsp40) member A3)
- DNTTIP2 (deoxynucleotidyltransferase terminal interacting protein 2)
- EED (embryonic ectoderm development)
- EGFR (epidermal growth factor receptor)
- FFAR3 (free fatty acid receptor 3)
- FKBP4 (FKBP prolyl isomerase 4)
- FMO2 (flavin containing dimethylaniline monoxygenase 2)
- GABRA4 (gamma-aminobutyric acid type A receptor subunit alpha4)
- GRIN2C (glutamate ionotropic receptor NMDA type subunit 2C)
- GULP1 (GULP PTB domain containing engulfment adaptor 1)
- HIF1AN (hypoxia inducible factor 1 subunit alpha inhibitor)
- HOXD10 (homeobox D10)
- IARS2 (isoleucyl-tRNA synthetase 2, mitochondrial)
- ICAM3 (intercellular adhesion molecule 3)
- INPP1 (inositol polyphosphate-1-phosphatase)
- JADE2 (jade family PHD finger 2)
- JMJD6 (jumonji domain containing 6, arginine demethylase and lysine hydroxylase)
- KHDC4 (KH domain containing 4, pre-mRNA splicing factor)
- KIF14 (kinesin family member 14)
- KLHL21 (kelch like family member 21)
- MNAT1 (MNAT1 component of CDK activating kinase)
- NALF2 (NALCN channel auxiliary factor 2)
- NNT (nicotinamide nucleotide transhydrogenase)
- NOP16 (NOP16 nucleolar protein)
- NRG1 (neuregulin 1)
- PLXNA1 (plexin A1)
- PTK2B (protein tyrosine kinase 2 beta)
- RFX5 (regulatory factor X5)
- RNH1 (ribonuclease/angiogenin inhibitor 1)
- RPL18 (ribosomal protein L18)
- SLC25A14 (solute carrier family 25 member 14)
- STAT3 (signal transducer and activator of transcription 3)
- STX1A (syntaxin 1A)
- TMCO1 (transmembrane and coiled-coil domains 1)
- USP14 (ubiquitin specific peptidase 14)
- YJU2 (YJU2 splicing factor homolog)

Set: CPC014 HEPG2 6H-s1003-10.0
